Gene set: GSE220520 5 V 0 ETHANOL MOUSE
Species: Mus musculus
Database: Enrichr library RummaGEO DrugPerturbations 2025
Study: GSE220520
Set type: genes differentially expressed after treatment with a drug or compound
Resource: https://rummageo.com/

Down-regulated or lower (700):
Nes Epb41 Strn4 Mtnap1 Mok Map2k3 Otub1 Gon4l Shisa5 Ftsj3 Cmtr2 Lrp10 Kri1 C1s1 Foxk2 Ppp2ca Rab20 Stk4 Tbl3 Riox2 Dgat1 Galnt7 Gtpbp6 Idnk Hirip3
Tmem116 Pxk Cdh3 Ifit2 Drap1 Sars2 Ate1 Ankhd1 Cars1 Ddx18 Pcna Rsad2 Fxr1 Nop53 Banf1 G3bp1 Ptcd1 Ccrl2 Supv3l1 Rnasel Bnc2 Ddx10 Cdh5 Capn1 Ssrp1
Ebna1bp2 Mrps31 Zfp622 Steap1 Rgs8 Serbp1 Mtrex Vps26a Drosha Stard3 Gnl1 Usp47 Dhx16 Kars1 Lsg1 Irak1bp1 Myh9 Ccr7 Lyve1 Slc20a1 Rbm17 Washc1 Paf1 Rrp9 Grap2
Txndc9 APOBEC3H Psmd4 Ccl19 Cxcl9 Ints11 Cpsf2 Arln Nol12 Ppat Ccdc181 Gar1 Usp36 Smim12 Fam107a Slamf1 Qrsl1 Nrp1 Pa2g4 Tyr Rilpl1 Cct3 Clvs1 Sart3 Uchl3
Sgsm3 Plekhs1 Pdgfc Nudt4 Nop56 Rpl36al Camsap1 Atxn2l Set Cd2bp2 Psma5 Map3k11 Parl Mybbp1a Utp18 Nsun2 Ranbp1 Lyar Trip6 Stk36 Il5 Lin37 Sap30bp Aatf Snu13
Brix1 Cwc27 Exosc2 Zfyve27 Mknk1 Frmd8 Mrpl46 Ankrd42 Plcg1 Prpf6 Acadl Sack1g Stx4a Pfkp Zc3h10 Gtf2e2 Klhl18 Msto1 Ccdc97 Cttn Bag6 Rabl6 Tsr1 Chd4 Bin1
Nsd2 Ddx23 Dnajc2 Dph5 Mlkl Akap12 Nsf Dnaja2 Taf1a Tcirg1 Pus3 Ppid Ngdn Chmp7 Eif2b4 Abcf2 Nkiras2 Zrsr2 Snrpa Ube2s Dbnl Usp4 Kctd13 Yy1 Snrpd3
Rbm6 Utp11 Triobp Abraxas2 Slc12a4 Fam168a Mdn1 Pnn Rnf40 Actr1a Lrwd1 Thap7 Npm3 Apba3 R3hcc1 Rbm19 Mrm3 Ttc17 Anp32e Llph Sart1 Bacc1 Bysl Slc4a10 Mt4
Eif1ad Eif2ak1 Dpm1 Utp3 Olig2 Trmu Pdcd1 Psmd6 Wrap73 Klhdc3 Mettl16 Gpha2 Arf6 Nmi Nolc1 Agap3 Wdsub1 Bcl2l2 Alkbh3 Snrpg Ssbp1 Usp39 Syt12 Denr Snw1
Cog1 Eif4b Hnrnpu Wnt7b Ogfr Supt16 Ppm1g Eif4a3 Brms1 Eif3a Thoc5 Smg5 Zmat2 Cd247 Cct6a Lsm14b Ttc4 Cdh22 Pes1 Ift88 Katna1 Metap2 Lrrc47 Rgp1 Wbp1l
Btc Daxx Gins4 Snrpf Hdac2 Hif1an Ctla4 Ehbp1 Ddx1 Uba7 Treml2 Abcf1 Timm44 Anapc2 Ap1m1 Ywhag Hnrnpab Wdr53 Eif4h Prpf19 Rrp1 St3gal1 Kat5 Spns1 Ubxn1
Sbds Snrnp48 Nanos1 Psmc3 Csf2 Larp7 Pus1 Nifk Hbegf Mrps18a Tgfb1i1 Ino80e Slc4a1ap Stxbp3 Eif3b Mtor Slc38a12 Dnttip2 Eif4a1 Zbtb4 Nrbp1 Nsfl1c Slc39a6 Fip1l1 Sf3b3
Zfp326 Get3 Spsb2 Arl2 Gsk3a Lpar2 Usp19 Samhd1 Rnf20 Nopchap1 Impdh2 Samd4 Heatr6 Psmd2 Lamc2 Trp53bp1 Fubp1 Atic Anxa5 Rrp36 Tut1 Slc61a1 Mad2l1bp Rexo4 Chchd4
Slc35a4 Luc7l3 Tyw2 Atp10a Carm1 Tsc22d2 Rrp12 Snrnp200 Tpr Rbm45 Cep89 Gdi1 Rnf31 Slx9 Sptlc1 Fbxw8 Bag3 Cdc34 C2cd3 Zc3h15 Ktn1 Ik Cc2d1a Bap1 Nap1l4
Nup88 Vwa2 Akt1 Kpnb1 Aplf Ywhae Fam220a Txlna Cebpz Prkar1a Polr2f Igf2bp2 Rps19bp1 Slc10a3 Tfdp1 Ifi35 Ercc1 Eif2s1 Gtpbp4 Epcip Snx1 Ube2k Sp100 Cplane1 Ssb
Arhgap39 Comp Uba1 Srrt Ino80b Rab6a Fbl Kmt5a Tox4 Tchp Rbmx2 Hnrnpd Khsrp Nop58 Ipo13 Mef2b Nudc Ampd2 Ggct Parp9 Afg2b Slu7 Hap1 Msh6 Ramp3
Psmd12 Ccnl1 Exosc10 Ltv1 Chd1 Yju2b Pqbp1 Fam98a Hsp90aa1 Gpatch4 Gns Kpna2 Nsun5 Stat1 Lamtor3 Ptpn13 Dync2i1 Tmem11 Pelo Psma6 Cwc22 Polr1e Prpf38b Aimp1 Bms1
Otud3 Hsh2d Trim41 Ddit3 Ncbp1 Alyref Zcrb1 Xdh Pdcd11 Pum3 Sgip1 Gps1 Wbp11 Psmc4 Ifng Psmc2 Cnppd1 Krt18 Nmt1 Tnfaip1 Snrnp35 Adarb1 Cpsf1 Nsd3 Las1l
Eid3 Herc6 St14 Dmwd Hspa2 Cnot10 Prcc Tm4sf1 Ric8b Dnajb6 Gga1 Tnn Ddx54 U2af2 Pcbp1 Gon7 Aars1 Scn3a Enc1 Epb41l4a U2af1 Akt1s1 Rcan1 Bak1 Sf3b2
Bbs2 Sirt6 Nutf2 Gpn1 Zfyve16 Sting1 Wnt8b Cabp5 Edf1 Gpr55 Ecscr Npm1 Phf1 Ptges3 Eif2b2 Borcs6 Adora2a H2ax Cd82 Rangap1 Tigit Fxr2 Tfe3 Akip1 Cmtr1
Gnl3 Or10c1 Fchsd1 Ap1g1 Sun2 Map4k4 Dctn1 Oxsr1 Frg1 Smyd5 Ift38 Puf60 Ido1 Wdr46 Cc2d1b Arf3 Dnmt3a Rab3gap1 Dnajb2 Cdk7 Trim39 Rala Spring1 Dync1h1 Max
Rsl1d1 Chlsn Exosc3 Btf3 Anp32b Bccip Cct4 Psmd7 Grwd1 Taf1 Tlnrd1 Cnga2 Mprip Scrib Cdc5l Rbm8a Abt1 Gtf2f1 Polr1c Vps18 Fndc4 Usp18 Trappc3 Prmt1 Tnpo3
Clnk Slc3a2 Hspa4 Wdr74 Noc2l Psmb10 Acin1 Usp6nl Nop16 Ncaph2 Ppp1r11 Exoc7 Dhx38 Tmem132a Nup50 Rbm42 Ociad1 Txnl4b Gdf1 Sh2b1 Tead1 Oaz2 Prmt5 Nabp1 Naa20
Brd7 Rbm10 Rcvrn Csrnp1 Tnfsf10 Snx6 Rars1 Stxbp2 Pdlim1 Mfn1 Rpf1 Naa35 Abhd5 Eif3g Rpl10 Eif2b3 Tpm4 Hgs Emd Pfdn2 Ruvbl2 Gapvd1 Rabgef1 Arhgef5 Wdr12
Gcc1 Ddx24 Ilf2 Metap1 Mul1 Gmps Vopp1 Eif4e2 Ap1ar Ubl4a Bst2 Prpf38a Il12rb1 Psmc1 Rpf2 Dlgap4 Mcm7 Nup98 Ldaf1 Celf3 Pla1a Eef1e1 Sf3a1 Cdk11b Arfip2
Irf9 Zfp142 Hey2 Ruvbl1 Snrpb Pin1 Ddx21 Zdhhc18 Exo5 Psmc5 Utp4 Ddx27 Gigyf2 Srsf9 Wars1 Nasp Blmh Urm1 Kif3a Bop1 Maged1 Cyb561d1 Pacsin3 Slfnl1 Flii
Dnajc14 Slbp Dhx58 Safb2 Smarce1 Nono Maea ZNF324 Polr3c Tfip11 Icmt Crcp Afg3l2 Mrto4 Pdcl3 Mapk1ip1l Zswim7 Snrnp70 Ddx56 Rrp7a Adrm1 Bfar Nop14 Prpf3 Dmbx1
Ppp2r5d Fgl2 Bub3 Syf2 Tmed9 Kifbp Tcof1 Ercc2 Polr3d Nucleolin Uvrag Eif3d Vti1b Rpl27 Supt6 Cct7 Ube2z Pnisr Farsa Surf2 Dnajc8 Hnrnpm Uap1 Cfap298 Apbb3
